Organism: Homo sapiens
Source: Enrichr library L1000 Kinase and GPCR Perturbations
Set type: genes differentially expressed after knockdown, knockout, mutation or overexpression of the named gene
Resource: https://clue.io/

Up-regulated or higher (300):
AAAS, ABCC8, ABHD17B, ABHD3, ABO, ADCYAP1R1, AFF4, ALDH1A2, ALPI, AMPD3, APBA1, APOBEC1, ARHGAP6, ARPP21, ASB1, ASCL1, ASIC3, ASPH, ATAD5, ATAT1, ATP2B3, ATP6V1H, AVPR1A, BAG5, BAZ2A,
BAZ2B, BEX1, BMP3, BRF1, BRINP1, BRWD1, BTNL3, C1orf159, CACNB2, CACNG3, CACNG5, CADPS2, CARS1, CASP9, CBLB, CBLC, CBX6, CCDC40, CCDC57, CCN1, CCT8L2, CD8A, CDKL1, CDKL3, CDKN1A,
CDKN1B, CDKN2A, CDYL, CEMP1, CEP135, CFI, CHIT1, CHMP1A, CHRM5, CHRNA4, CIB1, CLDN1, CLK3, CLSTN1, CNTFR, COL17A1, COL4A4, COPE, COQ7, CREBBP, CRNN, CTBP2, DHX32, DLG4, DLX4,
DNM2, DPYSL4, DTX2, DVL2, DYRK1A, ECE1, EEF2, ELOVL5, EMP2, ENTPD7, EPHA1, EPHA3, EXOC7, FADS3, FAF2, FAM120A, FAM169A, FAM3C, FAM66D, FAM89B, FER, FMO5, FOXA1, FOXO1, FUS,
GAS1, GATAD2A, GATB, GDF11, GDNF, GM2A, GPRC5C, GTF2F1, GUSBP3, H2AC14, H2BC14, HMGN1, HNRNPA0, HOMER3, HP1BP3, HPCAL4, HRC, HSD3B2, HSPA12A, HTR7, IFT57, IGFALS, IGH, IGKV1-5, IGKV1D-8,
IGKV3-20, IGKV4-1, IKZF1, IL23A, IL3, INPP4A, IPO7, ITGAL, ITGB3, KCNQ3, KCNQ4, KHDRBS1, KIR3DL3, KLF17P1, KMT2A, LAPTM4A, LIMK1, LINC00115, LMTK2, LOC100287590, LOXL1, MAFG, MAML1, MAPKAPK5-AS1, MATCAP2,
MBD2, MBOAT2, MED31, MEF2A, MEX3D, MGAT5, MGC12488, MICU1, MINDY2, MLL4, MOCS3, MOK, MPDU1, MUC7, MYH15, MYH6, MYO6, MYOG, NCOA3, NDST1, NDUFAF5, NECTIN1, NOP16, NPAS1, NR0B2,
NT5C2, NUMA1, OGA, OTUB1, P4HB, PADI3, PAM, PAPOLB, PATJ, PAX7, PBX2, PCDH1, PDCD6, PDE4DIP, PDGFA, PDP1, PHACTR4, PHF20L1, PHLDA3, PIK3IP1, PIK3R4, PITX3, PKD2L2, PKP1, PLCG2,
PLD2, PLEKHF1, POLR1C, POU2AF1, POU3F1, PPP2R2D, PRDM10, PRKAR1A, PRKDC, PROC, PRPF31, PTPRA, PTPRN2, QRICH1, RAB22A, RAB27B, RAD52, RANGRF, RARB, RASGRP2, RB1CC1, RBFOX1, RBP3, RFX1, RGR,
RMND5B, RPL13, RPL17, RPL7, RPS21, RRAGB, RREB1, S1PR2, SAA3P, SEC14L3, SENP7, SERPINA3, SFRP5, SFTPB, SIAH1, SIRT7, SLC12A4, SLC2A4, SLC6A11, SLC6A8, SLC7A2, SLCO5A1, SNRNP70, SPATA31C2, SPHK1,
SPMAP2, SPRED2, ST3GAL4, STATH, STK25, STX18, STYK1, SUGP1, SULT1E1, SUPT6H, TAF2, TAF9B, TAOK2, TARP, TAX1BP3, TBCD, TBL1XR1, TBX6, TKFC, TNFRSF21, TNIP3, TRAPPC10, TRAV8-3, TRH, TRMT9B,
TTC21B, TUBB3, TUBGCP2, TXK, USP22, UTY, VIL1, VPS13A, VPS13B, VPS13C, VPS39, VSX1, WDR45B, WDR70, WWTR1, ZBTB7A, ZCCHC14, ZDHHC17, ZNF165, ZNF214, ZNF287, ZNF384, ZNF750, ZNF76, ZNRF4

Down-regulated or lower (300):
CNR2, BET1, ARHGEF11, LIPC, CPSF4, NUFIP1, CYP3A4, ADRB1, COPS3, SIKE1, ADGRE1, CLPS, PDE3B, TRIM23, P2RY6, KCNJ10, CAMSAP1, ABCF2, RPL10L, FMO4, ERI2, PRKCA, EVI2A, CDCA8, CHRD,
REXO4, PRKD3, PROZ, PTPA, KLHL20, DENND1C, EXTL3, SPTA1, GPC5, RRH, UBA3, SRR, HEATR1, SMPD1, SUV39H2, RPS6KB2, HPN, GRK2, HLA-DRB4, MRPS14, SFT2D2, ZFP2, PRSS1, SLCO1C1, TBC1D13,
SLC12A9, ARK2N, CDC37L1, BTBD7, KIAA0087, KIAA0319L, POLE, ST3GAL6, MAPT, SCG2, TOMM40, WWC3, ERP44, HTT, NELL1, KAT6A, ATP5MC3, SUZ12, CCDC134, PPAN, IRGC, SLC22A1, ZW10, TSR2, PDHB,
RBM34, PARVB, PPP2R1B, PHLDA2, DTX2P1-UPK3BP1-PMS2P11, PSKH1, YBX2, RFC2, RIMS2, PILRA, REG1A, CD4, SLC30A10, MYL10, DDX43, NEUROG1, CCDC30, CYP20A1, TRAPPC14, CCR6, CCDC9, TYRP1, DHDDS, LYPD1, TAPBP,
PBK, AUNIP, SLC12A1, WASL, URGCP, ATP11A, FAM86B1, MAGEB1, KATNB1, RAP1B, RPL9, SIRT5, CENPM, LILRA6, TNS4, MAGEC2, EIF4EBP2, MTF2, DDX25, MED8, PAOX, RAD51D, HRG, TNFSF8, NRIP2,
SLC16A8, IL12A, FUT4, NSDHL, HAO2, GPR137, MRPS2, POMT1, UTP25, EIF2B4, PCID2, COPS7B, MT4, ARHGAP26, GTF2A2, UNC5C, PRDM13, GINS3, LOC100507284, METTL1, INPP5E, ZNF35, ICAM2, ENOPH1, HEATR3,
TNP1, TSR3, AOX1, HLCS, ZNF764, NAE1, BAAT, ARHGAP4, MIEF1, SEMA4F, FGF3, URB2, ADH7, PAPOLG, PLA2G3, PMS2P1, SCFD1, TNFSF10, LCP1, OGFRL1, CCNB1, RORA, FCGR2C, EXOSC5, EPB41L3,
SSRP1, UMPS, ITSN1, DOCK5, ALPP, ST20, CD80, STARD7, PPP1R26, PAH, UMOD, RAD51, TUBA1B, DCAF15, ZWINT, SMARCD1, FOXD2, NUDT15, COPZ2, HGSNAT, BCS1L, DLEU1, HAL, DRG2, MIPEP,
FHL3, GP5, ZBTB3, RHO, NUP205, TTC12, BCL7C, CORO7, SLC22A8, ANGEL2, GSTA3, RTF2, KIFC1, CUZD1, DTNB, PGLYRP4, PSMA2, GABRR1, DPEP2, ERMAP, KMO, PFDN2, DGKQ, FKBPL, TTR,
EEF1E1, BAP1, TAP2, SVEP1, TIA1, IKBKB, TMED7, TPH1, CLEC4A, CBX5, PSMB10, PLOD3, GAN, BCAT2, KHNYN, RBM19, MED18, SF3A3, SURF2, SLC38A4, KLF3-AS1, BCOR, CAVIN3, INTS15, FUBP3,
SLC7A8, ASPM, TRIM38, PPDPF, GLB1L, CNGB3, FABP1, THAP7, CKS1B, ATF7, BMPR2, ZC2HC1C, LILRA1, H2AJ, CENPI, ALG12, EXOSC2, ZNF358, CUL5, TEDAR, PYGO1, LZTS3, GADD45GIP1, KRT35, TAF4B,
MED20, NUSAP1, COX10, EEF2KMT, ROR1, EHD4, KCNA2, TRPM3, SMAD9, MDH2, XYLB, KL, SORBS2, BACH1, SERPINF2, GUCY2C, ITPR2, ATAD2B, CCDC28B, PPEF1, APTX, ZBTB44, GK3, CLMN, CNOT1

Gene set: FZD4 knockdown 96h PC3
